Organism: Homo sapiens
Source: Enrichr library LINCS L1000 Chem Pert
Set type: genes differentially expressed after treatment with a drug or compound
Resource: https://clue.io/

Up-regulated or higher (31):
AASS ANK1 ANXA2P1 ATP6V0E1 BMP3 CCND2 COPS8 CPSF7 ELP1 FERMT2 HHLA1 INTS9 JMJD7 KDM4B MAP2K2 MEIS3P1 MPP3 MT1G MTMR7 NBR1 NCR3 NR4A3 NRF1 PATJ PIP4K2A
POU3F2 PRPF18 PTPRC SPDL1 UCP3 ZNF365

Down-regulated or lower (19):
G6PC2, ALDH4A1, ITFG1, INTS3, CCDC33, DCP1A, ATXN7L1, DKK3, CCDC40, BBIP1, BAX, DCPS, HOXA10, C2orf72, BNIP3L, KCNJ5, GRAMD1C, HCG4B, MLLT11

Gene set: CPC020 VCAP 24H-BRD-K09186736-10.0
